Set: CPC004 HA1E 6H-BRD-A75409952 (wortmannin)-10.0
Species: Homo sapiens
Database: Enrichr library LINCS L1000 Chem Pert
Set type: genes differentially expressed after treatment with a drug or compound
Resource: https://clue.io/

Up-regulated or higher (91):
ABCC10, ACTB, ADAM28, ADAMTS7, ADAR, ADCYAP1, AGL, AK2, ALG12, ANAPC5, ANK2, ANKMY1, APEH, API5, APOBR, APOC1, APOE, ARHGAP33, ARHGEF5, ATF2, ATN1, AURKA, B9D2, BEND5, BEX4,
BRD2, CAPN10, CASC3, CCNA2, CD2AP, CD33, CD47, CDC42BPA, CDC42EP1, CFH, CLASP2, CLOCK, COBL, COLQ, COMMD4, CSF3R, CTRB2, CYBB, CYP2R1, CYP3A43, DACT1, DDR2, DENND3, DNAH3, DNAH6,
DNAJB4, EHD2, ELP4, EPHA3, F11R, FOXD2, FRS2, FXN, GBE1, GCAT, GNAI2, GNB1L, GPER1, GREM2, GYS1, HBB, HK1, INE1, ITPR2, JAK3, KLC2, LOC1720, MISP, MPC2, MTHFR,
NFATC3, NMT1, NR3C1, NUCB2, PDLIM2, PKP3, PSMA7, PSMD9, PTBP2, PTK2B, SPAG7, SPIDR, SULT1E1, TLCD3A, UTP25, ZNF365

Down-regulated or lower (112):
- ABCD2 (ATP binding cassette subfamily D member 2)
- ABHD2 (abhydrolase domain containing 2, acylglycerol lipase)
- ACADL (acyl-CoA dehydrogenase long chain)
- ADAM22 (ADAM metallopeptidase domain 22)
- ADCK2 (aarF domain containing kinase 2)
- ADH5 (alcohol dehydrogenase 5 (class III), chi polypeptide)
- ADRB3 (adrenoceptor beta 3)
- AGFG2 (ArfGAP with FG repeats 2)
- AGTR2 (angiotensin II receptor type 2)
- AHNAK (AHNAK nucleoprotein)
- AIF1 (allograft inflammatory factor 1)
- AKR1B1 (aldo-keto reductase family 1 member B)
- AMZ2 (archaelysin family metallopeptidase 2)
- AP1M2 (adaptor related protein complex 1 subunit mu 2)
- APBB2 (amyloid beta precursor protein binding family B member 2)
- APMAP (adipocyte plasma membrane associated protein)
- APOOL (apolipoprotein O like)
- ARHGAP11A (Rho GTPase activating protein 11A)
- ARHGAP28 (Rho GTPase activating protein 28)
- ARL6IP1 (ARL6 interacting reticulophagy regulator 1)
- ASPH (aspartate beta-hydroxylase)
- ATG13 (autophagy related 13)
- ATP2B2 (ATPase plasma membrane Ca2+ transporting 2)
- BATF (basic leucine zipper ATF-like transcription factor)
- BCR (BCR activator of RhoGEF and GTPase)
- BMP1 (bone morphogenetic protein 1)
- BRD3OS (BRD3 opposite strand)
- BRD4 (bromodomain containing 4)
- BTD (biotinidase)
- CA12 (carbonic anhydrase 12)
- CATSPERG (catsper channel auxiliary subunit gamma)
- CCDC25 (coiled-coil domain containing 25)
- CD28 (CD28 molecule)
- CDC40 (cell division cycle 40)
- CDH6 (cadherin 6)
- CHD7 (chromodomain helicase DNA binding protein 7)
- CHPF2 (chondroitin polymerizing factor 2)
- CHRNA5 (cholinergic receptor nicotinic alpha 5 subunit)
- CILP (cartilage intermediate layer protein)
- CLEC1B (C-type lectin domain family 1 member B)
- CNIH1 (cornichon family member 1)
- COBLL1 (cordon-bleu WH2 repeat protein like 1)
- COL11A2 (collagen type XI alpha 2 chain)
- COL4A3 (collagen type IV alpha 3 chain)
- COPS7B (COP9 signalosome subunit 7B)
- COPS8 (COP9 signalosome subunit 8)
- CTNNA2 (catenin alpha 2)
- CYLD (CYLD lysine 63 deubiquitinase)
- DDO (D-aspartate oxidase)
- DECR2 (2,4-dienoyl-CoA reductase 2)
- DKK3 (dickkopf Wnt signaling pathway inhibitor 3)
- DNPH1 (2'-deoxynucleoside 5'-phosphate N-hydrolase 1)
- DPP6 (dipeptidyl peptidase like 6)
- DPY19L2P2 (DPY19L2 pseudogene 2)
- DSG2 (desmoglein 2)
- EDA2R (ectodysplasin A2 receptor)
- EDEM3 (ER degradation enhancing alpha-mannosidase like protein 3)
- EIF2S2 (eukaryotic translation initiation factor 2 subunit beta)
- EIF4E2 (eukaryotic translation initiation factor 4E family member 2)
- ENPP1 (ectonucleotide pyrophosphatase/phosphodiesterase 1)
- EPS8L2 (EPS8 signaling adaptor L2)
- ETV6 (ETS variant transcription factor 6)
- FAM120A (family with sequence similarity 120 member A)
- FAM149B1 (family with sequence similarity 149 member B1)
- FIRRM (FIGNL1 interacting regulator of recombination and mitosis)
- FKBP4 (FKBP prolyl isomerase 4)
- GABRE (gamma-aminobutyric acid type A receptor subunit epsilon)
- GET1 (guided entry of tail-anchored proteins factor 1)
- GJB5 (gap junction protein beta 5)
- GLB1L (galactosidase beta 1 like)
- HEBP1 (heme binding protein 1)
- HLA-DMA (major histocompatibility complex, class II, DM alpha)
- HMGCS1 (3-hydroxy-3-methylglutaryl-CoA synthase 1)
- HNRNPAB (heterogeneous nuclear ribonucleoprotein A/B)
- HNRNPH2 (heterogeneous nuclear ribonucleoprotein H2)
- HOMER2 (homer scaffold protein 2)
- HOXA11 (homeobox A11)
- HTR3A (5-hydroxytryptamine receptor 3A)
- IGFBP1 (insulin like growth factor binding protein 1)
- IGFBP2 (insulin like growth factor binding protein 2)
- ITGB4 (integrin subunit beta 4)
- KLHL21 (kelch like family member 21)
- KLHL26 (kelch like family member 26)
- LINC01565 (long independently transcribed non-coding RNA 1565)
- LMX1B (LIM homeobox transcription factor 1 beta)
- LPGAT1 (lysophosphatidylglycerol acyltransferase 1)
- NALF2 (NALCN channel auxiliary factor 2)
- NAXD (NAD(P)HX dehydratase)
- NHLRC2 (NHL repeat containing 2)
- NPEPL1 (aminopeptidase like 1)
- NPR1 (natriuretic peptide receptor 1)
- NRG1 (neuregulin 1)
- PARM1 (prostate androgen-regulated mucin-like protein 1)
- PCLAF (PCNA clamp associated factor)
- PDIA6 (protein disulfide isomerase family A member 6)
- PKLR (pyruvate kinase L/R)
- QTMAN (queuosine-tRNA mannosyltransferase)
- REEP4 (receptor accessory protein 4)
- REX1BD (required for excision 1-B domain containing)
- RGS2 (regulator of G protein signaling 2)
- RPA1 (replication protein A1)
- RREB1 (ras responsive element binding protein 1)
- SH3BP5 (SH3 domain binding protein 5)
- SMYD3 (SET and MYND domain containing 3)
- SSBP2 (single stranded DNA binding protein 2)
- TMEM106C (transmembrane protein 106C)
- TNIP1 (TNFAIP3 interacting protein 1)
- TOMM70 (translocase of outer mitochondrial membrane 70)
- UBQLN2 (ubiquilin 2)
- WNT7A (Wnt family member 7A)
- WSB2 (WD repeat and SOCS box containing 2)
- ZKSCAN5 (zinc finger with KRAB and SCAN domains 5)
